# HBEGF

Organism: Homo sapiens
Source: Enrichr library LINCS L1000 CRISPR KO Consensus Sigs
Set type: genes differentially expressed after knockdown, knockout, mutation or overexpression of the named gene
Resource: https://maayanlab.cloud/sigcom-lincs/#/Download

Up-regulated or higher (249):
ACADL, ACTA1, ACTC1, ACTG2, ADARB1, ADGRF5, ADH1B, ADIPOR2, ADO, AGR2, AKAP7, ALDH1A2, ALDH6A1, ANKMY2, ANPEP, AOC3, APOC3, APOLD1, AQP1, ARG2, ARHGEF12, ARHGEF7, ATP2A1, ATP6V1D, ATP8A1,
BCAP31, BIN1, C7, CA3, CADM1, CCL4, CCL5, CD320, CD8A, CDC42EP3, CERK, CES1, CETN2, CHMP6, CHST12, CKB, CKM, CLEC10A, CLIC3, COG7, COL1A1, COL3A1, COL4A2, COL4A6, COL6A1,
COL6A2, CRISP3, CSRP3, CTSC, CTSW, DAPK1, DCXR, DDAH1, DES, DIO2, DMD, DNAJA3, DTL, EDNRA, EGR2, EIF1AY, EIF2AK1, EIF4G1, ELP1, ENC1, ENO3, ENPP2, FAM50A, FBP1, FBXO11,
FGFR3, FHL1, FLNA, FOXM1, FOXN3, FRY, FSD1, FSTL1, FXYD1, FZD2, GANAB, GCLC, GNAS, GNE, GNLY, GOLM1, GPR171, GPX3, GSTA1, GSTA4, GTSE1, GUSB, GYG1, GYS1, GZMA,
GZMB, GZMH, GZMK, HACD1, HAUS7, HELZ, HIC2, HLA-DPA1, HLF, HMG20B, HOPX, HPGD, HS2ST1, ID2, IDO1, IGF1, IL13RA2, IMPA2, IQGAP2, IRAK1, ITGAL, ITPR1, JADE1, JCHAIN, KANK2,
KDM5D, KIF18B, KIF20A, KLHL41, KPNA3, LAMC1, LDB2, LDOC1, LMNB2, LPCAT1, MACF1, MAGEA3, MAGEB2, MAGED1, MAMLD1, MAN2A1, MAT2A, MB, MCM5, MEIS2, MET, MMP2, MPHOSPH9, MRTFB, MSMB,
MXRA7, MYBL1, MYBPC1, MYH11, MYH2, MYL1, MYL2, NCOA1, NDNF, NES, NFATC3, NFIB, NID1, NKG7, NUCB1, OGFOD3, OGN, PAFAH1B1, PCOLCE2, PDE2A, PDE4A, PDGFC, PDLIM3, PDLIM5, PDZK1,
PITX2, PLPP3, PMP22, PNMA1, POGZ, PRDX2, PRF1, PROM1, PTCH1, PTGIS, PTK2, RAB20, RBPMS, RERE, RRAGA, RTN2, RXRA, SACS, SCGB1A1, SEC14L1, SEPHS1, SERPINA1, SETBP1, SFRP1, SFTPA2,
SFTPB, SFTPC, SFTPD, SIDT2, SIRT3, SLC25A11, SLC27A2, SLC37A4, SLC3A1, SLC6A8, SLCO4A1, SLIT2, SMARCA4, SOBP, SORBS1, SPARC, STAT5B, SUB1, SUV39H1, SYCP2, SYNM, TACSTD2, TBL1X, TCF4, TEAD4,
TFPI, TGFBR3, TGM2, TIA1, TJP2, TLE4, TMEM135, TMSB15A, TNNC2, TNNI1, TNNI2, TNS1, TOP2A, TPM3, TSPAN13, TSPAN4, TTC3, TTN, TULP3, UBR4, USP13, UTRN, VWF, ZEB1

Down-regulated or lower (250):
ACKR3, ADD3, AHCY, AHNAK2, AK4, ANXA1, AOC1, AP1S1, AP3S1, APOC1, ARHGEF3, ASCL1, ASS1, ATF3, ATP2B1, AZIN1, AZU1, BAMBI, BAX, BCL2A1, BEX4, BHLHE41, BIK, BMP7, BRD2,
BTG1, BTG2, BTK, BUD31, CA12, CAB39, CALB1, CAMK2N1, CAST, CCL20, CCNG1, CD177, CDH1, CDKN1A, CEBPB, CEMIP, CFB, CHAC1, CHI3L1, CHL1, CHRNA3, CIAO3, CLC, CLEC11A, CLIC5,
CLTB, COMP, CR2, CRK, CSTA, CTNNB1, CTSD, CTSG, CXADR, CXCL12, CXCL8, CYB5R2, CYBA, DDIT3, DDIT4, DEFB1, DNAJB9, DNAJC12, DNAJC6, DOK5, DSG3, DSP, EAF2, ECM1, EHF,
EIF3M, EIF5, EIF5A, ELANE, ESRP1, EVI2A, F3, FABP5, FAP, FCGBP, FGF1, FLT3, FST, FTH1, FXYD3, FYB1, GADD45A, GALNT3, GAS6, GCA, GNL3, GPA33, GPNMB, GPSM3, GPX2,
HDAC9, HEBP2, HERPUD1, HIGD2A, HMGA1, HMGCS1, HMOX1, HSPA1A, HSPA2, HSPB1, HSPE1, HTRA1, IER5, IFI27, IFI6, IFNGR1, IGFBP2, INHBA, IRF6, ISG20, JUNB, KHDRBS3, KIF1A, KLF6, KLK10,
KLK5, KLK6, KLK7, KLK8, KRT19, KRT20, KRT23, KRT6A, KRT6B, LCN2, LRRC15, LTBP1, MAB21L2, MAL, MAP7, MFAP5, MISP, MMP10, MMP9, MPO, MREG, MVP, MXRA5, NDRG1, NEFH,
NPEPL1, NRCAM, NRIP3, NSG1, NT5E, NUPR1, OLFML2A, OPHN1, P2RX5, PCSK1, PDCD10, PDCD4, PECR, PEG10, PEG3, PELI1, PERP, PIK3IP1, PLAUR, PLEKHF2, POU2AF1, PPP1R15A, PRG2, PRKAR2B, PRNP,
PRSS21, PTGES, PTP4A1, PTX3, PYCARD, RAB13, RAB6B, RBM39, RBP1, RGS10, RIPK2, RNASE2, RNASET2, RND3, ROBO1, RPS27L, RSL24D1, RUBCNL, S100A14, S100A7, S100A8, S100A9, SAT1, SCG2, SCGB2A1,
SEL1L3, SEMA5A, SERPINB2, SERPINB5, SFRP4, SGCE, SLC12A2, SLC38A2, SLC39A8, SNAP25, SNCA, SP110, SQLE, SQSTM1, SSBP1, SST, STAG3, STMN2, SULF1, SWAP70, SYBU, TAGLN3, TCEAL9, TCN1, TERT,
TES, TFRC, THBS1, THBS2, THEMIS2, TIMM22, TIMP2, TKT, TMBIM1, TNFAIP3, TNFRSF11B, TOB1, TPD52L1, TRIM22, TSPO, TXN, TXNDC9, VPS4B, VSNL1, WT1, ZBED2, ZC3H15, ZFAND1, ZIC1, ZMAT3
